Organism: Homo sapiens
Source: Enrichr library LINCS L1000 Chem Pert
Set type: genes differentially expressed after treatment with a drug or compound
Resource: https://clue.io/

Up-regulated or higher (114):
PCLAF, HTR5A, CYP1A2, NR2E3, APOOL, CHL1, AGER, GATD3, KRT31, ACVR1B, KLHL20, TAF1D, EPS15, NUDT7, C2CD2L, NOX4, HSPB6, NR2F6, CBLB, NRP1, DICER1, AKAP13, AKTIP, PRKCI, CLOCK,
ACKR4, PLXNB2, WSB1, PTMA, NABP2, CDK10, MTCL2, ITIH4, ST3GAL6, TG, HBB, NOTCH2, HLA-DRA, IER3IP1, EPS8, C6orf47, CSTA, PRR16, TM4SF1, COX7C, NOS2, JUN, TP53AIP1, IL17RC, ADCY9,
RIPOR1, IGHM, APMAP, UGGT1, WNT7A, ERBIN, PNLIPRP2, NR4A3, ITGB3, PVR, PMPCA, ST8SIA3, RADX, PMP22, IQGAP1, PROM1, NSUN6, DCAF11, APOE, ALPK1, ACOX1, CFAP298, ALMS1, GGCX, TGM2,
GYG2, NPBWR2, TMEM156, CHRNA2, DOCK6, PSG3, FUBP1, LGR4, FLJ20712, ATP6V0A1, HNRNPF, ADA, OR10J1, KIR2DS3, CST6, FBXL8, HNRNPA3, HNF4A, TEX10, TBC1D1, KIR3DL1, RARB, ECEL1, LMF2, ANGPT2,
BAX, TGFB2, MAPKBP1, ISG20L2, CFLAR, IL22RA1, ATF7IP, ZNF83, BABAM2, FEN1, RTN3, CCND2, LILRB3, ZKSCAN4

Down-regulated or lower (199):
USP14, PLAAT1, ARSB, FKBP4, GUCA1A, IGHM, AK2, SPAG7, ANXA5, WASHC5, AIDA, TMEM267, CD63, AKT3, CSTB, ARID5B, BSPRY, FOXC2, MELK, DICER1, SYP, CNIH1, GSTA1, AHR, NNT,
GUCA2B, ANXA11, TASOR2, CLDN11, DOC2B, PTPN6, ACTN2, ADORA1, CALU, FUT7, NREP, CCNT2, FBXW12, STAT5B, ARPC2, CRB1, KHDC4, PLCB3, C3, SLC19A4P, APOO, ASPN, DARS1, FBXL6, DCTD,
DHTKD1, HAND2, CALM1, KIF14, ABCC2, BACH1, ATP6AP2, CCL5, ADAM11, RECK, RXYLT1, EGFR, ANGPTL2, GOSR1, SFN, HIKESHI, HDGFL3, LPGAT1, NOSIP, HESX1, CROCC, SMNDC1, GABRB2, AMACR, BNIP3L,
MAPKAPK2, ABCA6, C2CD2, AUH, PSPH, DMAC2L, GALNS, DUS1L, CHIC2, LYRM1, GGA2, GADD45A, GPM6A, CXCR4, PPP1R17, HROB, PSME2, CGGBP1, DDX3X, ATXN7L1, PPP1R14B, CA4, ADAMTS7, DYNLT1, JMJD6,
KLHL21, AURKA, COL9A2, COL10A1, BTG3, EHMT1, ABCD2, FUBP1, CBFB, TLCD3A, AQP1, DAXX, ARHGEF40, DPYSL3, PSMD2, FOXG1, TSR3, EED, EIF4E2, DNAI2, ZNF586, PAXBP1, CYLD, CEP135, BCAN,
ARID3B, CYP27B1, SLC25A14, ATP8B4, DEGS1, ERAP1, MAP2K5, ARHGAP25, AP3S2, MYO10, GOSR2, LIPA, EDNRB, NMT1, CCL25, ASMTL-AS1, DERA, CALCA, CHI3L1, PARP1, RAB3GAP1, GOLGA2, CAT, HDAC6, ARMC8,
CTF1, FAM149A, FTCD, DEPDC5, HNRNPH2, AQP4, CDH1, CASP3, MVB12B, CCN2, HIF1AN, S100A13, RPN1, FLAD1, SH3BP5, CAMK1G, ALOX12, ANKRD36BP2, COPS7A, HNF4G, CADM4, PPIL2, CCHCR1, ASIC2, BLOC1S1,
HTATSF1, BTK, ASB1, CTRL, B3GALNT1, CD47, GCFC2, JPT2, HSPH1, GJB1, HERC4, HEG1, DCAF8, GNAS, DSN1, CREBBP, TFDP1, FPR3, ELAC1, GPC4, NUS1P3, ABCA5, NUP93, FDFT1

Set: CPC014 PC3 6H-hy-11001-10.0
